Organism: Homo sapiens
Source: ChEA3 benchmark signatures
Content: genes that go down after a single transcription factor is knocked out, knocked down or overexpressed (GEO study)

Genes (304):
ABCB10, ACSM3, ACTL6A, ADSL, AFG3L2, AGPAT5, AHSA1, AKR1C1, AKR1C3, AMMECR1, ANP32B, ANXA2, ANXA3, ANXA5, ARL6IP1, ARMC1, ASF1A, ASH2L, ATF1, ATF4, ATP6V1A, BZW2, CA1, CAMLG, CBX3,
CCDC59, CCT2, CCT4, CCT6A, CD164, CD52, CEBPZ, CEP20, CEP57, CHP1, CIB1, CKS1B, CKS2, CLIC2, CMPK2, CNBP, COX5B, COX6B1, COX7A2L, CPOX, CSDE1, CSF2RB, CTNNAL1, CTNNBL1, CYTOR,
DAP3, DCK, DDX21, DEK, DKC1, DLGAP5, DNAJA1, DNAJC9, DYNC1I2, DYNLL1, ECI2, EED, EEF1B2, EIF1AX, EIF2A, EIF2S3, EIF3A, EIF3E, EIF3M, ELOC, ENOPH1, EPB41L4A-AS1, EPSTI1, EXOSC8, FAM216A,
FAM89A, FBL, FBXO5, FOLR1, FRG1, FTH1, FTH1P5, GADD45A, GAR1, GDI2, GLUL, GMNN, GNL3, GPX1, GTSF1, GYPA, HACD3, HBA1, HBB, HBBP1, HBD, HBG2, HBS1L, HBZ, HES6,
HIGD1A, HMBS, HMGB1, HMGN3, HSPA1A, HSPE1, ICAM3, IDH1, INTS13, ISCA2, ISCU, ISOC1, KARS1, KIT, LAP3, LAPTM4A, LDB1, LDHB, LMO2, LTA4H, LUC7L3, LXN, LYPLA1, MACROH2A1, MAD2L1,
MALAT1, MAP7, MAPK1IP1L, MARCKSL1, MEG8, MICU2, MIR21, MITD1, MMADHC, MOB1B, MORC3, MORF4, MORF4L1, MRPL1, MRPL16, MRPL47, MRPS24, MSMO1, MT-CO2, MTCH1, NACA, NARF, NARS1, NDC80, NDUFA5,
NDUFC2, NET1, NHP2, NIPSNAP2, NPM1, NQO2, NT5C3A, NUDT4, NUP107, OAT, OAZ1, ODC1, OLA1, ORC6, PABPC3, PAICS, PAK1IP1, PAPOLA, PCNA, PCNP, PDCD10, PDCD4, PFDN4, PGK1, PMAIP1,
PNN, PNRC2, PPA1, PPIL3, PPIP5K2, PPP1CC, PRC1, PRDX1, PRDX6, PRNP, PSMA4, PSMA7, PSMB4, PSMC1, PSMC6, PSMD10, PSMD12, PSMG1, PTGES3, PTMA, PTMAP5, PTP4A2, RAB10, RAB27A, RABGGTB,
RACGAP1, RACK1, RAP1B, RASSF3, RBM7, RHAG, RPAP3, RPF2, RPL12, RPL13AP6, RPL14, RPL17, RPL22L1, RPL23, RPL24, RPL26, RPL3, RPL34, RPL35, RPL36AL, RPL4, RPL5, RPL6, RPL7, RPL7A,
RPLP0P6, RPN2, RPS14P3, RPS15, RPS17, RPS23, RPS24, RPS25, RPS3, RPS4Y1, RPS8, RPSA, RSRP1, RTN4, RYBP, SACK1D, SACM1L, SAT1, SEPHS2, SERBP1, SETP4, SF3B1, SF3B2, SF3B6, SLC26A2,
SLC40A1, SLIRP, SMIM15, SMNDC1, SMS, SNHG1, SNRPC, SNRPD3, SOCS2, SOD1, SRP14, SSB, STAM, STAT5A, STXBP1, SULT1A1, SUMO2, TAF1D, TBCA, TCEAL9, TCERG1, TDP2, TFRC, THAP9-AS1, TMA7,
TMEM14B, TMEM14C, TMEM50A, TMEM69, TMEM9, TOMM20, TOP1, TPD52, TRAPPC6B, TRMT112, TUBB2A, TXN, TXNIP, UBB, UBE2C, UBE2K, UFC1, UQCRB, UROD, VAMP7, VBP1, VDAC2, VPS26A, YBX1, YWHAQ,
YWHAZ, ZFAS1, ZNF165, ZNF706

Experiment: MECOM KD HUMAN GSE16238 CREEDSID GENE 2342 DOWN
